Organism: Homo sapiens
Source: Harmonizome dataset LINCS L1000 CMAP Chemical Perturbation Consensus Signatures
Set type: small molecule perturbation
Association: gene-small molecule associations by differential expression of gene following small molecule perturbation
Measurement: gene expression by L1000 assay

Increased expression (29):
PPP3CA, FGR, NFRKB, CHST15, SLC35E1, EIF3D, RNF216, RGP1, PKNOX2, CLMN, CSNK1G2, RIN3, ZNF506, GALT, ITGAX, RIPOR1, DLG5, PRSS3, PGD, ACTN1, AHNAK, ZKSCAN1, PMEPA1, TRRAP, ADAM10,
SNX19, ROM1, LAMB1, NDUFV1

Decreased expression (28):
TXNDC9 LIPT1 SLC30A1 CLIC2 UNC50 COMMD8 PDCD10 IFNG EAF2 RAP2A HYAL1 RNASE1 ZCCHC10 CYP4A11 PIBF1 PIGN PCOLCE2 TXNL1 ASCL1 THAP1 ALPL LSM1 ADH1C ANKRD49 TRDMT1
TEX30 MTO1 TGDS

Set: BRD-K05671817
